Organism: Homo sapiens
Source: Harmonizome dataset CMAP Signatures of Differentially Expressed Genes for Small Molecules
Set type: small molecule perturbation
Association: gene-small molecule associations by differential expression of gene following small molecule perturbation
Measurement: gene expression by microarray

Increased expression (98):
- SPDEF (SAM pointed domain containing ETS transcription factor)
- SSX3 (SSX family member 3)
- ATP10B (ATPase phospholipid transporting 10B (putative))
- TFPI (tissue factor pathway inhibitor)
- CEP135 (centrosomal protein 135)
- ZBTB33 (zinc finger and BTB domain containing 33)
- SRF (serum response factor)
- YIPF4 (Yip1 domain family member 4)
- ZNF134 (zinc finger protein 134)
- RREB1 (ras responsive element binding protein 1)
- MON2 (MON2 regulator of endosome-to-Golgi trafficking)
- GNL3L (G protein nucleolar 3 like)
- PRKAR1B (protein kinase cAMP-dependent type I regulatory subunit beta)
- CASP2 (caspase 2)
- RTCA (RNA 3'-terminal phosphate cyclase)
- AAGAB (alpha and gamma adaptin binding protein)
- ZNF507 (zinc finger protein 507)
- CACNA1I (calcium voltage-gated channel subunit alpha1 I)
- WDR55 (WD repeat domain 55)
- BMP8B (bone morphogenetic protein 8b)
- PSMD9 (proteasome 26S subunit, non-ATPase 9)
- EIF2S2 (eukaryotic translation initiation factor 2 subunit beta)
- SNED1 (sushi, nidogen and EGF like domains 1)
- FMOD (fibromodulin)
- SEMA3B (semaphorin 3B)
- MRTFA (myocardin related transcription factor A)
- MET (MET proto-oncogene, receptor tyrosine kinase)
- CRKL (CRK like proto-oncogene, adaptor protein)
- RSU1 (Ras suppressor protein 1)
- CRY2 (cryptochrome circadian regulator 2)
- SLC9A7 (solute carrier family 9 member A7)
- ZC3H13 (zinc finger CCCH-type containing 13)
- GCNT3 (glucosaminyl (N-acetyl) transferase 3, mucin type)
- RNF126P1 (ring finger protein 126 pseudogene 1)
- SRC (SRC proto-oncogene, non-receptor tyrosine kinase)
- BAZ2A (bromodomain adjacent to zinc finger domain 2A)
- HIPK3 (homeodomain interacting protein kinase 3)
- BICD1 (BICD cargo adaptor 1)
- PTPN11 (protein tyrosine phosphatase non-receptor type 11)
- CFAP69 (cilia and flagella associated protein 69)
- EMC1 (ER membrane protein complex subunit 1)
- RAB6A (RAB6A, member RAS oncogene family)
- ASIC1 (acid sensing ion channel subunit 1)
- TTLL3 (tubulin tyrosine ligase like 3)
- PDHA2 (pyruvate dehydrogenase E1 subunit alpha 2)
- GAD1 (glutamate decarboxylase 1)
- LINC02249 (long independently transcribed non-coding RNA 2249)
- SIPA1L1 (signal induced proliferation associated 1 like 1)
- CDC42EP1 (CDC42 effector protein 1)
- SCAND2P (SCAN domain containing 2 pseudogene)
- SARM1 (sterile alpha and TIR motif containing 1)
- H2AC16 (H2A clustered histone 16)
- GK (glycerol kinase)
- CR1 (complement C3b/C4b receptor 1 (Knops blood group))
- CACTIN (cactin, spliceosome C complex subunit)
- AJAP1 (adherens junctions associated protein 1)
- TNFAIP3 (TNF alpha induced protein 3)
- PIN4 (peptidylprolyl cis/trans isomerase, NIMA-interacting 4)
- ESR2 (estrogen receptor 2)
- GM2A (ganglioside GM2 activator)
- RGS20 (regulator of G protein signaling 20)
- GTF2A1 (general transcription factor IIA subunit 1)
- MYO1B (myosin IB)
- HFE (homeostatic iron regulator)
- EPHX2 (epoxide hydrolase 2)
- PLEKHF1 (pleckstrin homology and FYVE domain containing 1)
- TNIK (TRAF2 and NCK interacting kinase)
- GSTT4 (glutathione S-transferase theta 4)
- PSG6 (pregnancy specific beta-1-glycoprotein 6)
- ZFP36L1 (ZFP36 like 1 zinc finger CCCH-type)
- RARA (retinoic acid receptor alpha)
- PTP4A3 (protein tyrosine phosphatase 4A3)
- GABRA2 (gamma-aminobutyric acid type A receptor subunit alpha2)
- IFIT1 (interferon induced protein with tetratricopeptide repeats 1)
- NOL10 (nucleolar protein 10)
- APBB2 (amyloid beta precursor protein binding family B member 2)
- MFAP2 (microfibril associated protein 2)
- LAIR1 (leukocyte associated immunoglobulin like receptor 1)
- KAZN (kazrin, periplakin interacting protein)
- NFX1 (nuclear transcription factor, X-box binding 1)
- NOP16 (NOP16 nucleolar protein)
- CACNB4 (calcium voltage-gated channel auxiliary subunit beta 4)
- PIP5K1A (phosphatidylinositol-4-phosphate 5-kinase type 1 alpha)
- CEP295 (centrosomal protein 295)
- CANX (calnexin)
- TSPAN9 (tetraspanin 9)
- GGT1 (gamma-glutamyltransferase 1)
- CLCN6 (Cl-/H+ antiporter 6)
- TLR5 (toll like receptor 5)
- LIMK2 (LIM domain kinase 2)
- NF1 (neurofibromin 1)
- GLYR1 (glyoxylate reductase 1 homolog)
- EHBP1L1 (EH domain binding protein 1 like 1)
- GAS7 (growth arrest specific 7)
- RPH3A (rabphilin 3A)
- AGFG2 (ArfGAP with FG repeats 2)
- PHF20 (PHD finger protein 20)
- PTPN21 (protein tyrosine phosphatase non-receptor type 21)

Decreased expression (97):
AGMAT, ANKRD36, ARHGDIB, ARID3B, ASH1L, BHLHE41, C1orf105, CAMK4, CATSPERZ, CD83, CES3, CIC, CLDN15, CLGN, COPZ2, CRYBB2P1, DDX31, DNAJC28, DNAL4, DNM1, DOCK4, DYRK3, ECHDC3, EHHADH, EMSY,
ERCC4, ERN2, FAR2, FGL1, FHIP2B, FRS2, FSD1, FSTL3, GMEB1, GNE, GPRC5C, H2AC17, H2AC18, HOXC10, IDI2-AS1, IFNAR1, KREMEN2, KRT13, KYAT1, LAMA3, LHX6, LMBR1L, MAGI1, MAP1S, MC1R,
MID1IP1, MINDY3, MMP15, MRM1, MYO9A, NALF1, NPM3, NPR3, NT5DC3, NUDT18, PACS1, PAIP2B, PER3, PIGZ, PIN1, POMT2, RAB36, RAC3, RCBTB2, REXO4, RNF122, RPH3AL, S100A4, SHARPIN, SLC27A6,
SLC47A1, SLC8B1, SLC9A8, SLN, SLPI, SNAPC2, ST3GAL5, STAG3L4, STIMATE, STRN, SYNGR3, TAF15, TGFBRAP1, TICAM1, TSC22D4, UGGT2, UPK3B, XAB2, ZBTB39, ZFP69B, ZNF205, ZNF226

Gene list: colecalciferol-5002
